Organism: Homo sapiens
Source: Harmonizome dataset LINCS L1000 CMAP CRISPR Knockout Consensus Signatures
Set type: gene perturbation
Association: gene-gene associations by differential expression of gene A following perturbation of gene B
Measurement: gene expression by L1000 assay

Increased expression (250):
GAPDH, TRIM2, CD52, FHL1, ENC1, TMSB15A, MYBL1, SPINK2, CDC42, HSPA1A, NUDT11, SCRG1, CXCL2, TARBP1, H2BC12, CRYBG1, OAT, S100A10, SLN, HMGB2, C1QA, ALDH1A2, CKS1B, MAMLD1, MRPL19,
TPM4, UBE2C, RRM2, STC2, H1-2, GABRP, ANPEP, MMD, CHI3L2, RPA3, NDUFB2, JPT1, IARS2, ACAT2, TYMS, PROM1, BET1, GNG11, LMNB1, NES, AZGP1, H2AC25, BCL2A1, PFDN5, SRC,
RARRES1, SMPDL3A, PRKAR2B, MARCO, CSRP3, CXCL13, TMEM106C, FABP7, EEF1A2, HPRT1, PCK1, TAGLN2, HACD1, TM4SF1, PCNA, RNF128, APLP2, TGFB1, BUD23, DPM3, TCF7L2, NETO2, TYROBP, ACTN2, CDC45,
FXYD5, EIF5A, CD44, CES1, PTP4A3, MAGOH, SPRED2, TIMP1, NRGN, CNN3, GINS2, COG7, ADIPOQ, CKS2, CIAO2B, TIMM9, VPS72, HOPX, PHLDA1, ARPC3, CCL18, PDAP1, PLD3, RFC2, KCTD12,
IL17RB, ARF3, LGALS2, MMP9, H2AX, RGS10, MSMO1, UBB, CLDN7, ZNHIT1, ATP5MG, SNX10, PCLAF, ATP6V0D1, EFNB3, MGST3, FXYD6, TMEM135, TAL1, UFC1, RANBP1, CITED2, DRAM1, TNNC2, STMN1,
VAMP8, HMMR, SYNM, ATF3, MELK, ESPL1, NLRP2, TMEM14B, UNC13B, RAI14, RACGAP1, NIBAN1, DPYD, BCL7B, NDFIP1, KRT15, GANAB, GSAP, GALNT6, MYH2, GNPTAB, FIS1, ARRB2, SPINT2, SFRP1,
STOML2, CCND2, DCTN3, CCNA2, NEK2, PDGFC, CCK, PPIH, SMAGP, RBM3, KRT18, GUK1, CDC25C, PLA2G2A, BRINP1, PMM2, ISG15, MGP, HILPDA, LDOC1, TFPI, KRT8, SNRPG, IFI30, COPZ1,
LST1, CD14, NFIB, OAZ1, MAD2L1, ARF5, PLIN1, KIF20A, CCNG2, ERP29, ADAMDEC1, NR1H3, NDUFAB1, XRCC2, TIMM8B, LYN, CCNF, EFNA1, CYP51A1, SERPING1, RAB13, F13A1, TBC1D9, MS4A4A, ATP6V0C,
COA3, PRSS8, TSPAN7, B4GALT6, ATF5, GYPC, MYL2, DCTPP1, NUPR1, PLVAP, TMEM243, PLK1, NUSAP1, ADAT1, PRSS3, GUCY1A1, KCNJ8, PRDX4, CX3CL1, ATP5MF, SLC3A1, MDK, SFTPB, GRWD1, CXCL3,
ASS1, ALDH7A1, ALOX15B, RAB4A, SLC25A14, PCLO, POP4, GARS1, TSPAN6, YWHAH, ETFB, SF3B5, DEF8, DENND2D, UGT2A3, CEP55, TMEM168, KIFC1, MYOF, PPA2, DNTT, PTPRK, ZWINT, CDCA3, CLDN8

Decreased expression (250):
S100A2, MAP7, HSPA2, COMP, TCN1, IDO1, CADM1, THBD, SORD, CLEC2B, AEBP1, AHNAK2, LAMP5, SERPINE2, SCGB2A1, PLXNC1, RUNX3, S100A7, TXNDC9, COL16A1, SFRP4, KLF5, RET, QPCT, CST1,
CLC, MNAT1, DDIT3, CST7, CXCR4, FRS2, PRTN3, S100P, MALT1, PIR, AMMECR1, FZD10, SERPINI1, GAS1, ABHD4, CYP4B1, RPS6KA5, ASPN, TOB1, ADAM10, APOL1, ADGRG2, CXCL14, EMX2, CST4,
LCN2, CFH, BHLHE41, LRRC17, GAB2, TAP1, LPAR1, LRRC15, AGT, ELANE, CRISPLD2, FCER1A, AQP3, CCP110, CSGALNACT1, CD74, SEPTIN10, CXCL9, STK38L, FGFR3, ACKR3, IGLL1, SLC7A11, ADAM28, LAMP2,
CSNK1E, AZU1, SCNN1A, SYBU, KCNJ15, QDPR, PDZD8, KIF5B, MFAP5, CLDN10, DCN, ECM2, PNN, COL4A5, BCAS1, LEF1, U2SURP, GPM6B, LMAN1, PPP3CA, WARS1, CYFIP2, CDH6, FAM107A, PRUNE2,
SCGB1D2, MLPH, SNAI2, AMPD3, CSF2RB, COL18A1, AFF1, ENPP1, SPOCK1, ENTPD3, CYB5R1, HTRA1, MMP10, OXA1L, KRT6A, KLF13, SERPINB4, KLC1, PDGFD, KRT5, PRG2, MARCKSL1, SIX1, PCP4, TNFAIP6,
CEMIP, BASP1, CRISP3, ALDH1A1, TUBA4A, FBN1, KIAA0930, MKNK2, PDGFRL, ADIRF, SEMA3B, GOLIM4, DOCK9, ROBO1, MTA1, KYNU, COL14A1, BGN, HBB, LIMCH1, CAPRIN2, DYNC1H1, SLC44A4, SERPINB3, TENT5A,
MFAP2, DBP, RNASE3, LAMA2, COL11A1, THOC2, MPZL2, UGDH, C1QTNF3, FGFR1, ESRP1, SF3B1, EAF2, KRT16, USP46, CCN3, MCM2, FKBP5, MATN2, HLA-DQA1, ALDH3B2, EDNRB, NID2, PLAT, GALNT3,
ETNPPL, PHLPP1, SLC27A2, SWAP70, TMEM184B, SYNJ2, CDC25B, GATM, PTPRN2, ASCL1, ECPAS, EMC2, CYP24A1, PER3, CD38, CCL15, TCF12, S100A12, RAPSN, SEMA4D, SIK1, MSX1, FBXL7, SPRR3, SPOCK2,
PBX3, ZBTB16, COPS2, ST3GAL1, TBX3, GREM1, ZMYND8, VLDLR, EPYC, DLK1, SMPD1, TPPP3, SUSD6, PIAS3, EGFR, GAREM1, DSP, USP22, MYH10, CALML3, CBR3, GUCY2C, GPR143, CH25H, CPA3,
KDM3A, FOXO4, CEACAM5, CD55, GNA14, TGFA, HOMER2, MS4A3, COL9A2, PAWR, GALNT2, CFB, HES1, CLU, STAP2, SCRIB, REPIN1, FNDC3B, PRODH, TM9SF3, GPR137B, PSMD10, ST3GAL5, TUBB3, SLC20A1

Gene list: FN3KRP
fructosamine 3 kinase related protein. A high concentration of glucose can result in non-enzymatic oxidation of proteins by reaction of glucose and lysine residues (glycation). Proteins modified in this way are less active or functional. This gene encodes an enzyme which catalyzes the phosphorylation of psicosamines and ribulosamines compared to the neighboring gene which encodes a highly similar enzyme, fructosamine-3-kinase, which has different substrate specificity. The activity of both enzymes may result in deglycation of proteins to restore their function. Alternative splicing results in multiple transcript variants. [provided by RefSeq, Mar 2012] (NCBI Entrez Gene Database, 79672)
Link: https://ncbi.nlm.nih.gov/gene/79672
